Organism: Homo sapiens
Source: Harmonizome dataset NIBR DRUG-seq U2OS MoA Box Gene Expression Profiles
Set type: drug perturbation
Association: gene-drug perturbation associations by differential expression of gene following drug perturbation
Measurement: gene expression by RNA-seq

Increased expression (1):
UBC

Gene list: AE-11-BF25_0.01uM
Dose=0.01uM, Pentamidine (Novartis, 4735)
Link: https://pubchem.ncbi.nlm.nih.gov/compound/4735
